Organism: Homo sapiens
Source: Harmonizome dataset Tahoe Therapeutics Tahoe 100M Perturbation Atlas
Set type: drug perturbation
Association: gene-drug perturbation associations by differential expression of gene following drug perturbation
Measurement: gene expression by RNA-seq

Increased expression (100):
- SOD2 (superoxide dismutase 2)
- DCBLD2 (discoidin, CUB and LCCL domain containing 2)
- VCL (vinculin)
- DST (dystonin)
- FN1 (fibronectin 1)
- SMAD3 (SMAD family member 3)
- MYH9 (myosin heavy chain 9)
- VMP1 (vacuole membrane protein 1)
- HDAC9 (histone deacetylase 9)
- IQCJ-SCHIP1 (IQCJ-SCHIP1 readthrough)
- KYNU (kynureninase)
- HIF1A (hypoxia inducible factor 1 subunit alpha)
- NAV2 (neuron navigator 2)
- NEDD4L (NEDD4 like E3 ubiquitin protein ligase)
- DUSP10 (dual specificity phosphatase 10)
- FNDC3B (fibronectin type III domain containing 3B)
- MYOF (myoferlin)
- FNIP1 (folliculin interacting protein 1)
- TRIO (trio Rho guanine nucleotide exchange factor)
- EDIL3 (EGF like and discoidin domains 3)
- HIVEP2 (HIVEP zinc finger 2)
- AGTPBP1 (ATP/GTP binding carboxypeptidase 1)
- NABP1 (nucleic acid binding protein 1)
- COL6A3 (collagen type VI alpha 3 chain)
- PPFIBP1 (PPFIB scaffold protein 1)
- ATXN1 (ataxin 1)
- ELL2 (elongation factor for RNA polymerase II 2)
- ABL2 (ABL proto-oncogene 2, non-receptor tyrosine kinase)
- PPARD (peroxisome proliferator activated receptor delta)
- AHNAK (AHNAK nucleoprotein)
- ANKRD1 (ankyrin repeat domain 1)
- SPTBN1 (spectrin beta, non-erythrocytic 1)
- ITGA3 (integrin subunit alpha 3)
- NRIP1 (nuclear receptor interacting protein 1)
- RNF213 (ring finger protein 213)
- JMJD1C (jumonji domain containing 1C)
- MSN (moesin)
- BICC1 (BicC family RNA binding protein 1)
- USP9X (ubiquitin specific peptidase 9 X-linked)
- GALNT2 (polypeptide N-acetylgalactosaminyltransferase 2)
- STAT1 (signal transducer and activator of transcription 1)
- WTAP (WT1 associated protein)
- SP100 (SP100 nuclear body protein)
- PHLDB2 (pleckstrin homology like domain family B member 2)
- FMNL2 (formin like 2)
- AHR (aryl hydrocarbon receptor)
- THBS1 (thrombospondin 1)
- ARRDC3 (arrestin domain containing 3)
- OGA (O-GlcNAcase)
- PARP14 (poly(ADP-ribose) polymerase family member 14)
- TENT5A (terminal nucleotidyltransferase 5A)
- MKI67 (marker of proliferation Ki-67)
- NOTCH2 (notch receptor 2)
- SLC38A2 (solute carrier family 38 member 2)
- IGFN1 (immunoglobulin like and fibronectin type III domain containing 1)
- SPAG9 (sperm associated antigen 9)
- EXT1 (exostosin glycosyltransferase 1)
- LAMP2 (lysosome associated membrane protein 2)
- RB1CC1 (RB1 inducible coiled-coil 1)
- RND3 (Rho family GTPase 3)
- ZBTB38 (zinc finger and BTB domain containing 38)
- PALLD (palladin, cytoskeletal associated protein)
- CORO1C (coronin 1C)
- EPAS1 (endothelial PAS domain protein 1)
- STAT3 (signal transducer and activator of transcription 3)
- FTH1 (ferritin heavy chain 1)
- FLNB (filamin B)
- KIAA1217 (KIAA1217)
- CTNND1 (catenin delta 1)
- SOX9 (SRY-box transcription factor 9)
- ETS1 (ETS proto-oncogene 1, transcription factor)
- ANXA2 (annexin A2)
- APP (amyloid beta precursor protein)
- BCAR3 (BCAR3 adaptor protein, NSP family member)
- EIF4G2 (eukaryotic translation initiation factor 4 gamma 2)
- RIGI (RNA sensor RIG-I)
- PCLO (piccolo presynaptic cytomatrix protein)
- FOXO3 (forkhead box O3)
- PRELID2 (PRELI domain containing 2)
- RUNX1 (RUNX family transcription factor 1)
- COL8A1 (collagen type VIII alpha 1 chain)
- PRKCSH (PRKCSH beta subunit of glucosidase II)
- EIF2AK2 (eukaryotic translation initiation factor 2 alpha kinase 2)
- KLF7 (KLF transcription factor 7)
- LPP (LIM domain containing preferred translocation partner in lipoma)
- ANKS1B (ankyrin repeat and sterile alpha motif domain containing 1B)
- NR3C1 (nuclear receptor subfamily 3 group C member 1)
- ACTN4 (actinin alpha 4)
- FLNA (filamin A)
- TBC1D8 (TBC1 domain family member 8)
- KPNA4 (karyopherin subunit alpha 4)
- RASEF (RAS and EF-hand domain containing)
- PUM2 (pumilio RNA binding family member 2)
- CRIM1 (cysteine rich transmembrane BMP regulator 1)
- NEK7 (NIMA related kinase 7)
- XPO1 (exportin 1)
- TRIP12 (thyroid hormone receptor interactor 12)
- ARFGEF3 (ARFGEF family member 3)
- FRMD5 (FERM domain containing 5)
- FHL2 (four and a half LIM domains 2)

Decreased expression (100):
VIM, KCNMA1, HLA-B, HSP90B1, TPT1, IGFBP3, MT2A, FTL, TMSB10, PAPPA, RPS12, RPS6, FRMD4A, RPS8, NAP1L1, CDH13, GRIN2A, PTMA, HSPA5, GOLGA4, AKAP12, AKT3, HLA-A, RPS24, RPL37A,
EIF1, AFF3, FRMPD4, RPL23, B2M, CALR, P4HB, IER3, RPS13, RPS23, RPL9, WSB1, PTPRK, HMGA1, RPL36A, AGAP1, ARFGAP3, RPL35A, LDHA, SOX5, RPL37, SLC38A1, RPLP2, PABPC1, CTSD,
RPS3, SPARC, ZCCHC7, RPL26, TTC3, ZMYND8, HSP90AB1, TMEM132D, RPL19, PLIN2, RAI14, RPL11, RPL27A, RPS10, P4HA1, BASP1, GNAS, IARS1, BTG1, EFNA5, PGK1, IGF2BP3, RPL12, PTEN, NDRG1,
RPL34, ATRX, EIF2S3, DIAPH2, AFF4, RBPJ, RPL31, TMSB4X, PNRC1, GAPDH, BNC2, PRRC2C, RPLP1, MAGI2, RBMS3, ABCA1, ZBTB20, QKI, RHOBTB3, RACK1, USP34, HLA-E, ENO2, TCEAL9, RPS19

Set: Folic acid_SNU-423
Folic acid perturbation in SNU-423 cell line (Tahoe Therapeutics)
